Organism: Homo sapiens
Source: Harmonizome dataset Carcinogenome Chemical Perturbation Carcinogenicity Signatures
Set type: small molecule perturbation
Association: gene-small molecule perturbation associations by differential expression of gene following small molecule perturbation
Measurement: gene expression by L1000 assay

Increased expression (22):
GPATCH8, DYRK3, GSTZ1, NOL3, SYNE2, PLS1, SFTPB, TIAM1, GNAI1, RRS1, NOSIP, IKZF1, CCL2, RPP38, TENT4A, TGFBR2, PNKP, C2CD2, STIMATE, RHOA, ANO1, TEX10

Decreased expression (26):
PCNA, TLR4, PPP2R3C, ST6GALNAC2, THAP11, CNDP2, SLC7A5, IARS2, PRPF4, MAPK13, CCNB2, OXA1L, RPS4Y1, MRPS2, TWF2, HERPUD1, NRIP1, WASHC4, ILK, HMG20B, DNAJB6, DEF8, ATP6V0B, HYOU1, DDIT4,
CTDP1

Set: CRCGN009_HEPG2_24H:P08
dibenzo-p-dioxin 19.8 um perturbation at 24 h in HEPG2 (Carcinogenome)
